Gene list: CPC004 HA1E 6H-suloctidil-10.0
Species: Homo sapiens
Database: Enrichr library LINCS L1000 Chem Pert
Set type: genes differentially expressed after treatment with a drug or compound
Resource: https://clue.io/

Up-regulated or higher (63):
- CPD (carboxypeptidase D)
- CMAS (cytidine monophosphate N-acetylneuraminic acid synthetase)
- PRY (PTPN13 like Y-linked)
- MTHFD2 (methylenetetrahydrofolate dehydrogenase (NADP+ dependent) 2, methenyltetrahydrofolate cyclohydrolase)
- ELP4 (elongator acetyltransferase complex subunit 4)
- FGA (fibrinogen alpha chain)
- HBB (hemoglobin subunit beta)
- EHD2 (EH domain containing 2)
- IGFBP1 (insulin like growth factor binding protein 1)
- KHDRBS3 (KH RNA binding domain containing, signal transduction associated 3)
- ELK4 (ETS transcription factor ELK4)
- RNF34 (ring finger protein 34)
- CSK (C-terminal Src kinase)
- CLPX (caseinolytic mitochondrial matrix peptidase chaperone subunit X)
- CBFA2T2 (CBFA2/RUNX1 partner transcriptional co-repressor 2)
- TNK2 (tyrosine kinase non receptor 2)
- DCAF11 (DDB1 and CUL4 associated factor 11)
- ATAD2 (ATPase family AAA domain containing 2)
- CHRDL1 (chordin like 1)
- FRS2 (fibroblast growth factor receptor substrate 2)
- EIF3J (eukaryotic translation initiation factor 3 subunit J)
- CLASP2 (cytoplasmic linker associated protein 2)
- ITSN2 (intersectin 2)
- PMP22 (peripheral myelin protein 22)
- LONP2 (lon peptidase 2, peroxisomal)
- DLGAP4 (DLG associated protein 4)
- BATF (basic leucine zipper ATF-like transcription factor)
- PLCE1 (phospholipase C epsilon 1)
- NOTCH1 (notch receptor 1)
- ABCA4 (ATP binding cassette subfamily A member 4)
- INVS (inversin)
- DICER1 (dicer 1, ribonuclease III)
- ZNF821 (zinc finger protein 821)
- ABCA6 (ATP binding cassette subfamily A member 6)
- NAXD (NAD(P)HX dehydratase)
- NR2F6 (nuclear receptor subfamily 2 group F member 6)
- ARHGAP33 (Rho GTPase activating protein 33)
- CEP76 (centrosomal protein 76)
- JMJD7 (jumonji domain containing 7)
- NOX1 (NADPH oxidase 1)
- TGM2 (transglutaminase 2)
- KAT7 (lysine acetyltransferase 7)
- FKBP1A (FKBP prolyl isomerase 1A)
- EPS8 (EGFR pathway substrate 8, signaling adaptor)
- DSG2 (desmoglein 2)
- ST3GAL6 (ST3 beta-galactoside alpha-2,3-sialyltransferase 6)
- CAST (calpastatin)
- PAX4 (paired box 4)
- ANK2 (ankyrin 2)
- GPN2 (GPN-loop GTPase 2)
- CACYBP (calcyclin binding protein)
- PMPCA (peptidase, mitochondrial processing subunit alpha)
- RARB (retinoic acid receptor beta)
- AASS (aminoadipate-semialdehyde synthase)
- CTF1 (cardiotrophin 1)
- CSNK1G1 (casein kinase 1 gamma 1)
- ITGB3 (integrin subunit beta 3)
- TGFB2 (transforming growth factor beta 2)
- PNLIPRP2 (pancreatic lipase related protein 2 (gene/pseudogene))
- TANK (TRAF family member associated NFKB activator)
- PTK2B (protein tyrosine kinase 2 beta)
- ECD (ecdysoneless cell cycle regulator)
- NPBWR2 (neuropeptides B and W receptor 2)

Down-regulated or lower (7):
ITGA2, DPY19L2P2, HNRNPL, CCT8, IFNA14, CSGALNACT2, NALF2
